Organism: Homo sapiens
Source: Enrichr library RNAseq Automatic GEO Signatures Human
Set type: genes differentially expressed between conditions of a GEO RNA-seq study

Up-regulated or higher (250):
ADM, AHRR, ANGPTL2, ANLN, AP2S1, APOBEC3C, ARHGAP11A, ARL2, ARMCX4, ASIC1, ASPM, BAHCC1, BDNF, BEX3, BIRC5, BNC2, BTBD19, C11orf87, CACNG7, CACNG8, CBX1, CCNA2, CCNB1, CCNB2, CCND1,
CDC20, CDC50A, CDCA7, CDCP1, CDK16, CDKN1A, CDKN2A, CENPF, CERK, CHTF18, CIT, CITED2, CLSTN2, COLEC12, COPS9, CPA4, DAAM2, DCHS1, DEK, DEPDC1, DLG1, DLGAP5, DLX1, DLX2, DMWD,
DNER, DNMT1, DOCK10, DOK1, DRAP1, DRP2, DUSP4, EPB41L3, EPHB2, ERH, F2RL2, FABP5, FAM171A1, FAM171A2, FAM43A, FBL, FBXL19, FGF2, FHL2, FJX1, FMN1, FOSB, FOSL1, FOXM1, FRMD4A,
FUS, GALNT10, GALNT5, GALNT6, GLIPR1, GLIS1, GOLGA2P7, GPSM1, GRK5, GSTM1, GTF2A2, GTSE1, H2AZ1, HAPLN1, HMGB1, HMGB2, HNRNPA1, HNRNPD, HSBP1, IER5, IGF2BP3, IGFBP5, IKBIP, INAFM1, IRX2,
ITPRID2, KAT7, KCNMA1, KDM5C, KIAA1755, KIF20A, KIFC1, KITLG, L1CAM, LAMC1, LCN9, LDB1, LDHB, LIMS1, LMNB1, LOC102724560, LPCAT2, LRIG1, MAB21L1, MCRIP1, MEST, MKI67, MLPH, MMP1, MSX1,
MYBL1, MYOF, MZT1, NASP, NAV1, NCAPD2, NCAPG2, NCOR2, NETO1, NETO2, NHSL2, NPTX1, NQO1, NRP1, NSD2, OLFML2B, OST4, P3H2, PABIR2, PALM, PAMR1, PAPPA, PBK, PCDHB2, PCDHGB6,
PCDHGB7, PCGF2, PCNA, PFKM, PIK3R3, PIN1, PLAU, PLEKHG5, PLK1, PLXDC1, PMAIP1, POTEF, PPP1R9B, PRC1, PRR11, PRRT2, PTMA, PTPN14, PTTG1, RAB13, RACGAP1, RBFOX2, RBPJ, RGS10, RIN2,
RING1, RNF152, RNF182, RPL13A, RPL21, RPL27, RPL31, RPL34, RPL37A, RPL39, RPS3, RRM2, SACS, SAPCD2, SCD5, SCUBE3, SEMA3A, SEMA7A, SERPINB7, SFRP1, SGIP1, SHC3, SHISA2, SHROOM2, SIRAL2,
SIX1, SLC6A15, SLC6A6, SLC9A5, SNED1, SOCS5, SOX11, SPAG5, SPATS2, SPDL1, SPHK1, SPINDOC, SPOCD1, SRGAP2, SRSF1, SSBP4, SSXP10, ST6GAL2, STC1, STMN1, STMN2, STX1B, SYNGAP1, TACC3, TGFBI,
TMEM158, TMSB4X, TMTC3, TNFRSF10D, TNFRSF19, TNFRSF25, TNNT1, TOMM7, TOP2A, TPX2, TRHDE, TRIM62, TRMT112, TRO, TROAP, TSPOAP1, TUB, TUBA1B, UBE2S, UQCRH, VANGL2, VEGFA, WNT5A, WNT5B, ZMIZ1

Down-regulated or lower (250):
IFNAR2, C1S, FTL, C2, LIPA, ECH1, IL6ST, RAB11FIP1, FUCA1, CLSTN3, MPPE1, BCL2L1, RFFL, NHSL1, CGN, B4GALT1, CITED4, KRT19, SLC39A14, PCSK6, IL32, CD24, EPB41, GCLC, SDC4,
NCOA4, RNF103, HLA-C, SLC30A1, ANXA7, PNRC1, ESRP2, LTBR, PC, ATP13A3, SLC43A1, KANK1, CEBPD, AP1G2, LPCAT1, PROS1, BAMBI, DHRS7, SACK1G, C3, PEG10, SORT1, NHERF2, C1R, PLG,
FUCA2, CAT, GSR, ABCC2, CCDC50, PRXL2A, ACSL1, POR, CD68, RAB43, NDRG2, TMEM123, KIAA0930, MGST1, CPT1A, MYORG, NEU1, TJP2, UNC13B, APOL6, TMBIM6, CPM, SELENOP, AOX1, SQOR,
ATP1A1, ABAT, TMBIM1, FKBP5, FTCD, ACSS3, WWC1, FLRT3, SLC4A4, SERPINF1, CLDN4, IQGAP2, CD9, VNN1, ERN1, A2M, TLE1, SLC37A4, ADGRE5, MPC2, SYNPO, DHCR24, MT1E, ABCC3, CEMIP2,
PLXNB1, CLU, IGSF3, MIDN, REEP6, ADAMTSL3, XBP1, COBLL1, C4B, C4A, COMT, AK4, ANPEP, TST, MRTFA, CERS2, TMEM140, CREG1, THUMPD3, SEPHS2, LRRC8A, CLDN1, SHC2, MYO1B, PTPN3,
RASEF, NUPR1, FAM107B, HSD17B4, MGST2, KRT8, FASN, GSTT1, STK40, WWP1, MGAT4B, AMBP, SH3D19, OPLAH, HSD3B7, FNIP2, TF, GSTK1, TTC38, NEK6, TNIK, ACAA2, ASS1, AFDN, DTNA,
HSD17B11, ENTPD5, IGFBP2, NHERF1, SEMA4G, TRIM24, RRAS2, GGCX, FGA, ACAA1, ANKRD1, STOM, MYRF, ORMDL3, BICC1, SORBS2, SLC35C1, SLC43A3, LPGAT1, ANXA4, ZNF562, ICAM1, SLC46A1, SYNGR2, LAMC2,
SNTB1, AGPAT2, SPTAN1, LRP5, ORM1, PXDC1, CPT2, GFUS, CRYL1, LGALS8, SPON2, INSR, PPP1R3B, ITIH4, SPSB1, SOD2, MANSC1, SGPL1, DHCR7, DSG2, LGALS3BP, SLC40A1, ACOX1, APOB, MT2A,
RPS6KA3, ACY1, RGS14, TOR4A, FDPS, BTG1, CDH1, MAN2A1, CXorf38, HLA-A, SCARB1, ARHGEF10L, ST6GAL1, ADGRG6, MAPK13, MTRNR2L12, F11R, KIF13B, CSF1, NAMPT, KRT18, GPR108, CELSR1, P2RX4, MMP15,
SPINT2, B2M, STIM1, KIF21A, MYL12B, NEK9, QPRT, NHSL3, ACP2, SAT1, RTKN, IDE, CYREN, SPATA20, AFF1, SLC25A13, SLC67A1, MAP3K1, FDFT1, ALDH3A2, MYO6, KYNU, EBP, SERPING1, RHOB

Gene set: Crispr-Based Screen Kat7 Driver GSE124197 4
Study: GSE124197
